SPHK2
Homo sapiens, Harmonizome dataset LINCS L1000 CMAP CRISPR Knockout Consensus Signatures

sphingosine kinase 2. This gene encodes one of two sphingosine kinase isozymes that catalyze the phosphorylation of sphingosine into sphingosine 1-phosphate. Sphingosine 1-phosphate mediates many cellular processes including migration, proliferation and apoptosis, and also plays a role in several types of cancer by promoting angiogenesis and tumorigenesis. The encoded protein may play a role in breast cancer proliferation and chemoresistance. Alternatively spliced transcript variants encoding multiple isoforms have been observed for this gene. [provided by RefSeq, Aug 2011] (NCBI Entrez Gene Database, 56848)

Link: https://ncbi.nlm.nih.gov/gene/56848
Set type: gene perturbation
Association: gene-gene associations by differential expression of gene A following perturbation of gene B
Measurement: gene expression by L1000 assay

Increased expression (249):
S100A2 GPRC5A XIC EMP1 IFI27 CNTN1 MX1 MXRA7 CXCL8 TM4SF1 CD58 ISG15 ISG20 SLPI IFIT3 IFITM1 DHRS2 OASL MT1E GSTM3 OAS2 PLS3 KRT17 ANXA2P2 FGFBP1
FN1 INHBA S100A10 SH3TC1 VAMP8 ID3 IFI44L BST2 HSPA1A CCNA2 IFI44 LGALS3BP ECM1 IFITM2 IKBKE PARP12 OAS1 PLAU CFB GRN SERPINB2 CDKN1A ABLIM1 RGS4 IFI35
S100A11 STK17A XAF1 FEZ1 MT2A SERPINA5 SEPTIN6 UBE2L6 TNFRSF12A PSMB8 KRT5 MT1HL1 HERC5 CD9 DMTF1 RAB29 HLA-B C1S SNAP25 ASNS DKK1 C3 SRPX2 PLAT OAS3
HLA-C LAMC2 PI3 ELK3 UPP1 SP110 CLTB SP100 MX2 HERC6 HMGCS1 IFIT2 FABP5 LEF1 REEP5 JUNB TRIM22 IFI16 KRT6B SPRR1A SERPINA3 ANXA3 SAT1 S100A14 LCN2
COL17A1 NIBAN1 TRH TTR ARHGDIB MYD88 SIRT3 TRIB3 MVP IFITM3 TGM1 MICB UBA7 MT1H KLF6 AP1S1 THBS2 MCL1 IL1A MMP11 TAGLN2 RSAD2 TNFSF10 ITGB4 LAMB1
IFIH1 PRPH MT1F SERPINH1 ARPC3 ANKRD10 MT1X TOB1 MXRA5 SKIC8 NEU1 TGFBI IFI6 ARPC1B SPINK1 LAMB3 DNAJC6 FADS3 GLUL C1R RAMP1 IL7R ETHE1 DYNLL1 CXCL14
TNFAIP1 CHMP5 TRIM29 MT1G LPIN1 SPHK1 P2RX5 CDC42 HLA-F H2AC6 PMAIP1 ADAM10 DDIT3 PIK3IP1 IFT20 CAST CD34 DLST MMP7 CSRP2 SORD EFEMP1 THBS1 RIGI ITGA3
SAMD9 CTNNAL1 EGR1 S100A9 KRT7 MYO6 ATP6V1F TMBIM1 CD3D H2BC12 PKP3 IGFBP2 MEN1 S100A8 PSMD10 IFIT1 SP140L SCEL BLTP2 ACTB PHB1 SMURF2 LINC00623 CHRNA3 ALB
CALCOCO2 SPRR2B IL1RAP EZR JPT1 SPR F2R CFI CLDN1 TACSTD2 CASP4 CASP2 TXNDC9 CLEC2B ALOX5AP RNASET2 PGGHG TBC1D2B PEG10 ALDH1A3 GLTP RAB5C CARHSP1 PRKD3 CD320
LYPD1 LTBP2 MAP4K4 BDH2 ZBED2 DGKA LAMA3 JUP EIF2AK2 CIB1 ITCH STK39 ST3GAL5 ELL2 MAOA MYO1C IFIT5 FGF1 LOXL2 ELOVL2 HSPB1 CD44 SHFL GATA3

Decreased expression (250):
RPS4Y1, SCGB1D2, PCNA, SCGB2A1, CD36, EIF1AY, KDM5D, H2AX, PUF60, TOX3, ZBTB18, CCNB1, CDC20, LGR5, RRM2, SLC3A1, PLN, IGF1, SCGB2A2, TYMS, PBX1, IMPA2, NEFH, ENPP2, ENPEP,
DEGS1, NVL, RPIA, GINS1, NUSAP1, GRB14, FBXO21, SLC6A8, MAP7, CD200, TMSB15A, TBC1D4, NTS, CXCL9, CALML5, PDZRN3, PLPP3, COL3A1, DHFR, RTN3, HMGB2, PCK1, ICMT, PTGER3, ACSM3,
HOXB2, CADPS2, WT1, ARMCX1, SEPHS1, CLC, MYH2, JCHAIN, PLCL1, LTF, LDB3, SLC25A46, TMX4, BHLHE41, PLCB4, ARHGAP6, FABP7, STON1, ENPP4, ATP1A2, NDN, TMPRSS4, ACTA1, PDK4, LGR4,
DDX3Y, TFF1, FZD5, CA2, MSMB, CTBP2, RAP2A, EREG, MCM5, MCM2, PDLIM3, CD40, NID1, KLHL41, RXYLT1, HSDL2, MB, PBX3, DHDDS, ACP3, FAM149A, TCTA, COL4A3, RARRES1, HELLS,
PDLIM5, SRSF6, PER2, COL1A2, MCM6, PBLD, USP9Y, HPGD, CPA3, ADAMTS5, AZGP1, MYH1, CHFR, PTP4A2, HSD11B1, TRHDE, H2AZ1, NR4A2, NOVA1, OLFM4, ABCC4, HEY2, ZSCAN18, RCAN2, SMPDL3A,
KPNA3, FAM13A, PSIP1, FRZB, KCNJ2, KDR, PER3, FBXO28, PLCL2, PCOLCE2, CHST2, EXPH5, TRMT5, PIP, SETBP1, LGALS2, GNA14, CELSR1, FCER1A, KLK2, MTDH, LMNB2, PLIN2, RAI2, GPRC5B,
DEPTOR, IRS2, MYL2, TNFSF13B, TADA2A, GNG11, TNFRSF17, GPAA1, PAK1, ABCA5, PPP2R3A, GSTT1, ACTC1, EGLN3, PIP5K1B, TSPYL5, RGS5, SLC37A4, MYOT, APOD, EMX2, PLEK, MCM4, VANGL1, MYBPC2,
LY75, ALDH1A2, TPD52, ZNF423, AMPD1, FEN1, PRC1, PAGE4, TENM1, C11orf71, FOXM1, TOGARAM1, DCLK1, SLC24A3, SORBS1, PLA1A, CKMT2, INSR, COXFA4L2, MS4A3, ADGRL2, CENPU, ZWINT, MAF, EIF4B,
RRS1, AOC1, UXT, KRT23, KIF11, CA4, HCRTR1, TNNC2, SCRIB, EDNRB, HOXA10, LRIG1, UCP2, RCBTB2, ETFDH, ZBTB20, BTBD3, ARNT2, PDZK1, SLC25A11, CCDC198, MIPEP, PTN, IL7, ERBB4,
GUCY1B1, NELL2, CLGN, PPARG, CA3, PDS5B, PKP2, ENO3, IDH3B, PTH2R, MLPH, PRUNE2, HNRNPA3, STUB1, KANSL1L, XK, SOX11, SEMA6A, PPP3CB, ADCY2, FGL2, STEAP1, FRY, FTH1, VEGFA
